CPC013 MCF7 6H-BRD-K09854848-10.0
Homo sapiens, Enrichr library LINCS L1000 Chem Pert

Set type: genes differentially expressed after treatment with a drug or compound
Resource: https://clue.io/

Up-regulated or higher (175):
AASS, ABCD3, ADH5, AK2, ALDH3A2, AMDHD2, ANO2, ANXA2P2, AP2S1, APBA1, APEH, APOE, ARHGAP33, ARHGAP35, ARL4C, ARL6IP1, ARMC1, ARPP19, ATP2B3, ATP6V1E1, AURKA, BBX, BMAL1, BSPRY, BTN2A2,
C11orf71, C1orf116, C1QA, C5, C6orf62, CAB39, CASKIN2, CCDC59, CCKBR, CCL25, CCND2, CCR9, CD40, CD44, CD81, CDH3, CDHR1, CENPI, CEP104, CLN3, COG7, COMMD8, CRB1, CTRB2, CYLD,
CYP2E1, DGCR11, DICER1, DMAC2, DMWD, ELAC2, ELF5, EN1, EP300, EPOR, EPS8L1, ERC2, ERG, ERLIN1, ESR1, FOXC2, GABRG2, GPAA1, GPC1, GPR107, GPR22, GTF2E2, H2BC4, HEMK1, HERC6,
HNF4G, HOMER2, HSP90B1, HSPH1, HUS1, HYMAI, IFNA2, IGHM, INKA2, IQCH, ITGA5, ITGA6, JPT2, KCNF1, KLHL21, LAP3, LDLRAP1, LILRB3, LONP2, MAIP1, MBNL1, MELK, MTHFD2, NPEPL1, NPHS1,
NREP, NRIP3, NUP62, ODR4, OTOF, P4HA2, PCLAF, PKLR, PLP1, PLS3, PLSCR2, PLXDC1, PLXNA1, PLXNB1, PNP, PODXL, POLR3F, POU5F1P4, PPP1R14B, PRCP, PRPF18, PRX, PRY, PTK2B, PTPRF,
QTGAL, RAD50, RBMS1, RFPL2, RFX1, RNASEH2A, RPA1, RREB1, SH3BP5, SIKE1, SLC22A1, SLC29A1, SLC30A10, SLC35A1, SLC38A6, SLC38A7, SLC3A2, SMYD3, SOD2, SOX11, SPINK2, SPPL2B, SQLE, SRC, SRPK3,
SSTR3, STXBP2, SYNGR3, SZRD1, TAF1A, TBC1D1, TLCD3A, TMEM258, UBE2C, UBQLN2, UTP14A, UTP25, VIPAS39, WASHC4, ZFAND5, ZNF10, ZNF586, ZNF787, ZNF862, ZNF91, ZNHIT1, ZNHIT3, ZP2, ZRSR2, ZSCAN12

Down-regulated or lower (85):
- EHBP1 (EH domain binding protein 1)
- APOBEC1 (apolipoprotein B mRNA editing enzyme catalytic subunit 1)
- GORASP2 (golgi reassembly stacking protein 2)
- DSP (desmoplakin)
- LSM14A (LSM14A mRNA processing body assembly factor)
- TSNAXIP1 (translin associated factor X interacting protein 1)
- B4GALT7 (beta-1,4-galactosyltransferase 7)
- GPD2 (glycerol-3-phosphate dehydrogenase 2)
- AKAP13 (A-kinase anchoring protein 13)
- NALF2 (NALCN channel auxiliary factor 2)
- DCP1A (decapping mRNA 1A)
- FGF2 (fibroblast growth factor 2)
- LAMP1 (lysosome associated membrane protein 1)
- ACKR4 (atypical chemokine receptor 4)
- ADK (adenosine kinase)
- ARID4B (AT-rich interaction domain 4B)
- PDE4DIP (phosphodiesterase 4D interacting protein)
- FBLN2 (fibulin 2)
- ARHGAP33 (Rho GTPase activating protein 33)
- DBP (D-box binding PAR bZIP transcription factor)
- DNAH6 (dynein axonemal heavy chain 6)
- CLEC4A (C-type lectin domain family 4 member A)
- AGA (aspartylglucosaminidase)
- BCL10 (BCL10 immune signaling adaptor)
- PTPRF (protein tyrosine phosphatase receptor type F)
- DENR (density regulated re-initiation and release factor)
- ADD3 (adducin 3)
- CMKLR1 (chemerin chemokine-like receptor 1)
- CD3G (CD3 gamma subunit of T-cell receptor complex)
- GGCX (gamma-glutamyl carboxylase)
- SPAG7 (sperm associated antigen 7)
- ALDOA (aldolase, fructose-bisphosphate A)
- TAOK2 (TAO kinase 2)
- PRUNE1 (prune exopolyphosphatase 1)
- ALDOC (aldolase, fructose-bisphosphate C)
- ATP2B1 (ATPase plasma membrane Ca2+ transporting 1)
- ELOC (elongin C)
- TMEM97 (transmembrane protein 97)
- CCHCR1 (coiled-coil alpha-helical rod protein 1)
- ALDOB (aldolase, fructose-bisphosphate B)
- ARID3B (AT-rich interaction domain 3B)
- ALOX5AP (arachidonate 5-lipoxygenase activating protein)
- SNTB2 (syntrophin beta 2)
- HAND2 (heart and neural crest derivatives expressed 2)
- VAV3 (vav guanine nucleotide exchange factor 3)
- KBTBD2 (kelch repeat and BTB domain containing 2)
- ATG9A (autophagy related 9A)
- HGF (hepatocyte growth factor)
- IGSF3 (immunoglobulin superfamily member 3)
- ELK4 (ETS transcription factor ELK4)
- KRT84 (keratin 84)
- CENPM (centromere protein M)
- CABIN1 (calcineurin binding protein 1)
- ACOX1 (acyl-CoA oxidase 1)
- STAT5B (signal transducer and activator of transcription 5B)
- CASP10 (caspase 10)
- LPCAT4 (lysophosphatidylcholine acyltransferase 4)
- GNPAT (glyceronephosphate O-acyltransferase)
- ARID5B (AT-rich interaction domain 5B)
- ATP9A (ATPase phospholipid transporting 9A)
- EPHA3 (EPH receptor A3)
- WIPF2 (WAS/WASL interacting protein family member 2)
- AHNAK (AHNAK nucleoprotein)
- TSPAN3 (tetraspanin 3)
- CTTN (cortactin)
- CD4 (CD4 molecule)
- BCL6 (BCL6 transcription repressor)
- CCDC40 (coiled-coil domain 40 molecular ruler complex subunit)
- FBRS (fibrosin)
- ADAR (adenosine deaminase RNA specific)
- BBIP1 (BBSome interacting protein 1)
- CCDC33 (coiled-coil domain containing 33)
- DYRK1B (dual specificity tyrosine phosphorylation regulated kinase 1B)
- TMCO1 (transmembrane and coiled-coil domains 1)
- ACSF2 (acyl-CoA synthetase family member 2)
- HBB (hemoglobin subunit beta)
- QKI (QKI, KH domain containing RNA binding)
- HOOK1 (hook microtubule tethering protein 1)
- GRIK3 (glutamate ionotropic receptor kainate type subunit 3)
- COPB2 (coat protein complex I subunit beta 2)
- DCAF11 (DDB1 and CUL4 associated factor 11)
- DIPK2B (divergent protein kinase domain 2B)
- ATP2A3 (ATPase sarcoplasmic/endoplasmic reticulum Ca2+ transporting 3)
- SATB1 (SATB homeobox 1)
- NRIP1 (nuclear receptor interacting protein 1)
